BRD-K72895815_-666_A375_6.0_h_10.0_um
Homo sapiens, Harmonizome dataset LINCS L1000 CMAP Signatures of Differentially Expressed Genes for Small Molecules

Set type: small molecule perturbation
Association: gene-small molecule associations by differential expression of gene following small molecule perturbation
Measurement: gene expression by L1000 assay

Increased expression (56):
S100A9, BPHL, ANK2, FTH1, HSPA1A, MAN1A1, ATP2B1, GULP1, NRCAM, SQSTM1, CLGN, CHAC1, SFRP4, IGFBP6, LY96, EPHX1, NUPR1, HSPA6, CTSL, ADM, JCHAIN, ACKR3, SULF1, CILP, DCN,
CDKN1A, CTSK, BLVRB, 1060P11.3, COL1A1, PDGFRL, DEPP1, ASNS, SPOCK1, CD163, ANGPTL2, MXRA5, TXNRD1, PSAP, GPNMB, SMAD1, S100A8, CEBPB, HMOX1, VTCN1, DDIT3, GCLM, EEF1A2, MPO, ZNF589,
MAFB, MME, CXCL12, GDF15, CD99, RTN2

Decreased expression (30):
- ANKRD10 (ankyrin repeat domain 10)
- AREG (amphiregulin)
- ATP1A1 (ATPase Na+/K+ transporting subunit alpha 1)
- ATP1B3 (ATPase Na+/K+ transporting subunit beta 3)
- BMI1 (BMI1 proto-oncogene, polycomb ring finger)
- BST2 (bone marrow stromal cell antigen 2)
- CCND1 (cyclin D1)
- CD59 (CD59 molecule (CD59 blood group))
- CEACAM6 (CEA cell adhesion molecule 6)
- CEMIP2 (cell migration inducing hyaluronidase 2)
- CSGALNACT1 (chondroitin sulfate N-acetylgalactosaminyltransferase 1)
- EFNB2 (ephrin B2)
- ERBB3 (erb-b2 receptor tyrosine kinase 3)
- EREG (epiregulin)
- IER3 (immediate early response 3)
- MAGT1 (magnesium transporter 1)
- MSH6 (mutS homolog 6)
- PLK1 (polo like kinase 1)
- SCARB2 (scavenger receptor class B member 2)
- SDC2 (syndecan 2)
- SERPINE2 (serpin family E member 2)
- SLC39A8 (solute carrier family 39 member 8)
- SORL1 (sortilin related receptor 1)
- TGFBR2 (transforming growth factor beta receptor 2)
- TGM2 (transglutaminase 2)
- TGOLN2 (trans-golgi network protein 2)
- THBS1 (thrombospondin 1)
- TIPARP (TCDD inducible poly(ADP-ribose) polymerase)
- TKTL1 (transketolase like 1)
- UBE2S (ubiquitin conjugating enzyme E2 S)
